Organism: Homo sapiens
Source: Harmonizome dataset NIBR DRUG-seq U2OS MoA Box Gene Expression Profiles
Set type: drug perturbation
Association: gene-drug perturbation associations by differential expression of gene following drug perturbation
Measurement: gene expression by RNA-seq

Increased expression (3):
COX7C, RPS28, FBXW5

Decreased expression (5):
- TBC1D25 (TBC1 domain family member 25)
- KIF18B (kinesin family member 18B)
- WDR45 (WD repeat domain 45)
- AIG1 (androgen induced 1)
- RHOB (ras homolog family member B)

Gene set: BB-36-LB57_0.01uM
Dose=0.01uM (Novartis)
